# LJP006 MDAMB231 3H-BMS-345541-0.12

Organism: Homo sapiens
Source: Enrichr library LINCS L1000 Chem Pert
Set type: genes differentially expressed after treatment with a drug or compound
Resource: https://clue.io/

Up-regulated or higher (33):
ADRB2 APOD BCL2A1 CADM1 CD24 CDK5R1 CETN2 CSTA DPT EMP1 GGH H2BC21 H2BC5 H4C3 HLA-DQB1 IVNS1ABP KAT6B KRT14 MEIS2 MMP9 NEFL OLFM4 OLFML3 PELI1 PENK
PGK1 PLBD1 QPCT SFTPB SPARCL1 SRRM2 TOB1 ZNF586

Down-regulated or lower (34):
- ABLIM1 (actin binding LIM protein 1)
- AKR1B1 (aldo-keto reductase family 1 member B)
- APBB2 (amyloid beta precursor protein binding family B member 2)
- AZGP1 (alpha-2-glycoprotein 1, zinc-binding)
- CNN3 (calponin 3)
- CTBP1 (C-terminal binding protein 1)
- DUSP4 (dual specificity phosphatase 4)
- FABP5 (fatty acid binding protein 5)
- FADS1 (fatty acid desaturase 1)
- IGFBP1 (insulin like growth factor binding protein 1)
- JADE2 (jade family PHD finger 2)
- KDELR3 (KDEL endoplasmic reticulum protein retention receptor 3)
- LAPTM5 (lysosomal protein transmembrane 5)
- LOX (lysyl oxidase)
- MAP7 (microtubule associated protein 7)
- MBNL2 (muscleblind like splicing regulator 2)
- ME1 (malic enzyme 1)
- NUP62 (nucleoporin 62)
- PDHX (pyruvate dehydrogenase complex component X)
- PLA2G2A (phospholipase A2 group IIA)
- PRSS2 (serine protease 2)
- PXDN (peroxidasin)
- SCD (stearoyl-CoA desaturase)
- SLC38A1 (solute carrier family 38 member 1)
- SOX11 (SRY-box transcription factor 11)
- SRGN (serglycin)
- SYNJ2 (synaptojanin 2)
- TBC1D31 (TBC1 domain family member 31)
- TBC1D4 (TBC1 domain family member 4)
- TFF1 (trefoil factor 1)
- TNFRSF1A (TNF receptor superfamily member 1A)
- TRIP6 (thyroid hormone receptor interactor 6)
- ZDHHC6 (zDHHC palmitoyltransferase 6)
- ZFP36L2 (ZFP36 like 2 zinc finger CCCH-type)
